Set: CPC006 SW948 6H-azd8055-10.0
Species: Homo sapiens
Database: Enrichr library LINCS L1000 Chem Pert
Set type: genes differentially expressed after treatment with a drug or compound
Resource: https://clue.io/

Up-regulated or higher (98):
- HUNK (hormonally up-regulated Neu-associated kinase)
- PLIN3 (perilipin 3)
- NUP133 (nucleoporin 133)
- IL17RC (interleukin 17 receptor C)
- P2RY2 (purinergic receptor P2Y2)
- APBA1 (amyloid beta precursor protein binding family A member 1)
- LINC00472 (long independently transcribed non-coding RNA 472)
- KIF18B (kinesin family member 18B)
- SYNRG (synergin gamma)
- PPIA (peptidylprolyl isomerase A)
- EHD2 (EH domain containing 2)
- KIF15 (kinesin family member 15)
- HSPA1L (heat shock protein family A (Hsp70) member 1 like)
- NRXN2 (neurexin 2)
- LRFN4 (leucine rich repeat and fibronectin type III domain containing 4)
- IL22RA1 (interleukin 22 receptor subunit alpha 1)
- MTMR7 (myotubularin related protein 7)
- NOTCH2 (notch receptor 2)
- AP3B1 (adaptor related protein complex 3 subunit beta 1)
- COL4A3 (collagen type IV alpha 3 chain)
- KDM4A (lysine demethylase 4A)
- P2RY14 (purinergic receptor P2Y14)
- GRM4 (glutamate metabotropic receptor 4)
- ASAP2 (ArfGAP with SH3 domain, ankyrin repeat and PH domain 2)
- NCR3 (natural cytotoxicity triggering receptor 3)
- PDE4DIP (phosphodiesterase 4D interacting protein)
- LGI1 (leucine rich glioma inactivated 1)
- BCAR3 (BCAR3 adaptor protein, NSP family member)
- TBX2 (T-box transcription factor 2)
- IER3IP1 (immediate early response 3 interacting protein 1)
- HMGA2 (high mobility group AT-hook 2)
- PTPN21 (protein tyrosine phosphatase non-receptor type 21)
- EPS15 (epidermal growth factor receptor pathway substrate 15)
- ITGA2B (integrin subunit alpha 2b)
- KDELR2 (KDEL endoplasmic reticulum protein retention receptor 2)
- RTN3 (reticulon 3)
- ACTL6B (actin like 6B)
- IFNGR1 (interferon gamma receptor 1)
- WFDC8 (WAP four-disulfide core domain 8)
- EID1 (EP300 interacting inhibitor of differentiation 1)
- HSPG2 (heparan sulfate proteoglycan 2)
- COX7C (cytochrome c oxidase subunit 7C)
- OR1D2 (olfactory receptor family 1 subfamily D member 2)
- IFT81 (intraflagellar transport 81)
- TM9SF2 (transmembrane 9 superfamily member 2)
- TANC2 (tetratricopeptide repeat, ankyrin repeat and coiled-coil containing 2)
- ATXN10 (ataxin 10)
- ATXN2L (ataxin 2 like)
- RRAGA (Ras related GTP binding A)
- MAP2K2 (mitogen-activated protein kinase kinase 2)
- DPT (dermatopontin)
- PTGDR (prostaglandin D2 receptor)
- INPP5D (inositol polyphosphate-5-phosphatase D)
- ZNF821 (zinc finger protein 821)
- TCF12 (transcription factor 12)
- DCAF6 (DDB1 and CUL4 associated factor 6)
- CAPN10 (calpain 10)
- NBR1 (NBR1 autophagy cargo receptor)
- GTF2H2B (general transcription factor IIH subunit 2B (pseudogene))
- KIAA0509
- DNAJC6 (DnaJ heat shock protein family (Hsp40) member C6)
- PPFIBP2 (PPFIB scaffold protein 2)
- UBR7 (ubiquitin protein ligase E3 component n-recognin 7)
- FBXO9 (F-box protein 9)
- NCK1 (NCK adaptor protein 1)
- DSP (desmoplakin)
- PTGES (prostaglandin E synthase)
- DDX42 (DEAD-box helicase 42)
- NTRK2 (neurotrophic receptor tyrosine kinase 2)
- DGCR6L (DiGeorge syndrome critical region gene 6 like)
- HUS1 (HUS1 checkpoint clamp component)
- RBCK1 (RANBP2-type and C3HC4-type zinc finger containing 1)
- AGK (acylglycerol kinase)
- CA14 (carbonic anhydrase 14)
- COCH (cochlin)
- NSUN6 (NOP2/Sun RNA methyltransferase 6)
- NPAS2 (neuronal PAS domain protein 2)
- ELK4 (ETS transcription factor ELK4)
- LRPAP1 (LDL receptor related protein associated protein 1)
- POU3F2 (POU class 3 homeobox 2)
- CRK (CRK proto-oncogene, adaptor protein)
- PATJ (PATJ crumbs cell polarity complex component)
- IBTK (inhibitor of Bruton tyrosine kinase)
- HTR5A (5-hydroxytryptamine receptor 5A)
- SPDL1 (spindle apparatus coiled-coil protein 1)
- IDH3A (isocitrate dehydrogenase (NAD(+)) 3 catalytic subunit alpha)
- MT1G (metallothionein 1G)
- MEIS3P1 (Meis homeobox 3 pseudogene 1)
- ADIPOR2 (adiponectin receptor 2)
- HACL2 (2-hydroxyacyl-CoA lyase 2)
- CYP1A2 (cytochrome P450 family 1 subfamily A member 2)
- ERG (ETS transcription factor ERG)
- NRP1 (neuropilin 1)
- LPAR2 (lysophosphatidic acid receptor 2)
- ITPKC (inositol-trisphosphate 3-kinase C)
- BLTP1 (bridge-like lipid transfer protein family member 1)
- CEND1 (cell cycle exit and neuronal differentiation 1)
- BIRC3 (baculoviral IAP repeat containing 3)

Down-regulated or lower (59):
AAK1, ADCK2, ADISSP, AKAP13, AMT, AMZ2, ANXA11, AP3S2, AP5S1, APBB2, ARHGAP25, ATP2B2, BIN1, BMP1, BMP2K, C5, CA12, CALR, CCL5, CENPC, CHI3L1, CHMP6, CLCN7, COQ8B, CRB1,
CRYBB1, CRYZL1, CTNND1, DENND6B, DHFR, DSCC1, DSG2, EED, EHMT1, EML3, ESRRA, FBN1, GDI2, GTSE1, H2AC13, HFE, HSPH1, IGFBP1, IGFBP2, IGHM, KIT, MELK, MNAT1, NAXD, NOP14-AS1,
PAK6, PHGDH, RAI14, RTL10, SCP2, SH3BP5, SLC35F6, TCERG1, TMEM258
